Organism: Homo sapiens
Source: Harmonizome dataset Carcinogenome Chemical Perturbation Carcinogenicity Signatures
Set type: small molecule perturbation
Association: gene-small molecule perturbation associations by differential expression of gene following small molecule perturbation
Measurement: gene expression by L1000 assay

Increased expression (6):
- ADO (2-aminoethanethiol dioxygenase)
- IDE (insulin degrading enzyme)
- MNAT1 (MNAT1 component of CDK activating kinase)
- AGR2 (anterior gradient 2, protein disulphide isomerase family member)
- NRBF2 (nuclear receptor binding factor 2)
- NOL3 (nucleolar protein 3)

Decreased expression (9):
OXA1L, SLC35F2, HAT1, HACD3, ETFB, ARID4B, RAB3A, ACAA1, TKT

Gene list: CRCGN017_MCF10A.WT.HP_24H:K01
edaravone 100.3 um perturbation at 24 h in MCF10A.WT.HP (Carcinogenome)
